LJP006 MDAMB231 3H-selumetinib-10
Homo sapiens, Enrichr library LINCS L1000 Chem Pert

Set type: genes differentially expressed after treatment with a drug or compound
Resource: https://clue.io/

Up-regulated or higher (17):
- ABLIM1 (actin binding LIM protein 1)
- AQP1 (aquaporin 1 (Colton blood group))
- BAMBI (BMP and activin membrane bound inhibitor)
- FCGBP (Fc gamma binding protein)
- FHL1 (four and a half LIM domains 1)
- GPX3 (glutathione peroxidase 3)
- GREM1 (gremlin 1, DAN family BMP antagonist)
- HERPUD1 (homocysteine inducible ER protein with ubiquitin like domain 1)
- HLA-DQA1 (major histocompatibility complex, class II, DQ alpha 1)
- ITM2C (integral membrane protein 2C)
- KRT7 (keratin 7)
- NNMT (nicotinamide N-methyltransferase)
- PBX3 (PBX homeobox 3)
- PON2 (paraoxonase 2)
- RPS11 (ribosomal protein S11)
- SRGN (serglycin)
- STAP2 (signal transducing adaptor family member 2)

Down-regulated or lower (61):
- ADRB2 (adrenoceptor beta 2)
- AGR2 (anterior gradient 2, protein disulphide isomerase family member)
- ALDH1A3 (aldehyde dehydrogenase 1 family member A3)
- CAV1 (caveolin 1)
- CCL20 (C-C motif chemokine ligand 20)
- CCND1 (cyclin D1)
- CD24 (CD24 molecule)
- CD44 (CD44 molecule (IN blood group))
- CHST2 (carbohydrate sulfotransferase 2)
- CKAP4 (cytoskeleton associated protein 4)
- CSRP2 (cysteine and glycine rich protein 2)
- CX3CR1 (C-X3-C motif chemokine receptor 1)
- CXCL1 (C-X-C motif chemokine ligand 1)
- CXCL3 (C-X-C motif chemokine ligand 3)
- DDX3Y (DEAD-box helicase 3 Y-linked)
- DKK1 (dickkopf Wnt signaling pathway inhibitor 1)
- DUSP4 (dual specificity phosphatase 4)
- DUSP6 (dual specificity phosphatase 6)
- EMP1 (epithelial membrane protein 1)
- EPHA3 (EPH receptor A3)
- FOSL1 (FOS like 1, AP-1 transcription factor subunit)
- FXYD3 (FXYD domain containing ion transport regulator 3)
- GULP1 (GULP PTB domain containing engulfment adaptor 1)
- HBEGF (heparin binding EGF like growth factor)
- HMGA2 (high mobility group AT-hook 2)
- IER3 (immediate early response 3)
- IFI16 (interferon gamma inducible protein 16)
- ITGA6 (integrin subunit alpha 6)
- JAG1 (jagged canonical Notch ligand 1)
- JUN (Jun proto-oncogene, AP-1 transcription factor subunit)
- JUNB (JunB proto-oncogene, AP-1 transcription factor subunit)
- KLF10 (KLF transcription factor 10)
- KRT19 (keratin 19)
- MAFF (MAF bZIP transcription factor F)
- MARCKS (myristoylated alanine rich protein kinase C substrate)
- MYC (MYC proto-oncogene, bHLH transcription factor)
- NAV3 (neuron navigator 3)
- NKG7 (natural killer cell granule protein 7)
- NPTX2 (neuronal pentraxin 2)
- OLFM4 (olfactomedin 4)
- OSBPL10 (oxysterol binding protein like 10)
- PFKFB3 (6-phosphofructo-2-kinase/fructose-2,6-biphosphatase 3)
- PHLDA1 (pleckstrin homology like domain family A member 1)
- PHLDA2 (pleckstrin homology like domain family A member 2)
- PLAT (plasminogen activator, tissue type)
- PMAIP1 (phorbol-12-myristate-13-acetate-induced protein 1)
- PRF1 (perforin 1)
- RAD51C (RAD51 paralog C)
- SLC25A24 (solute carrier family 25 member 24)
- SLIT2 (slit guidance ligand 2)
- SPRY2 (sprouty RTK signaling antagonist 2)
- STC1 (stanniocalcin 1)
- TBC1D9 (TBC1 domain family member 9)
- TBX2 (T-box transcription factor 2)
- TCN1 (transcobalamin 1)
- TFF1 (trefoil factor 1)
- TFF3 (trefoil factor 3)
- TMC5 (transmembrane channel like 5)
- TMEM158 (transmembrane protein 158)
- TSPAN8 (tetraspanin 8)
- ZFP36L1 (ZFP36 like 1 zinc finger CCCH-type)
